# BRD-K59761766_6,6-dimethyl-3-(methylthio)-4-oxo-4,5,6,7-tetrahydrobenzo[c]thiophene-1-carboxylic acid MAY_6_HT29_24.0_h_10.0_um

Organism: Homo sapiens
Source: Harmonizome dataset LINCS L1000 CMAP Signatures of Differentially Expressed Genes for Small Molecules
Set type: small molecule perturbation
Association: gene-small molecule associations by differential expression of gene following small molecule perturbation
Measurement: gene expression by L1000 assay

Increased expression (32):
- MT1M (metallothionein 1M)
- OAS1 (2'-5'-oligoadenylate synthetase 1)
- FN1 (fibronectin 1)
- THBS1 (thrombospondin 1)
- IFI6 (interferon alpha inducible protein 6)
- PCSK1N (proprotein convertase subtilisin/kexin type 1 inhibitor)
- MMP7 (matrix metallopeptidase 7)
- RNF128 (ring finger protein 128)
- TYMS (thymidylate synthetase)
- HERC5 (HECT and RLD domain containing E3 ubiquitin protein ligase 5)
- ENPP2 (ectonucleotide pyrophosphatase/phosphodiesterase 2)
- PDE4DIP (phosphodiesterase 4D interacting protein)
- IFIT1 (interferon induced protein with tetratricopeptide repeats 1)
- PTPRO (protein tyrosine phosphatase receptor type O)
- RAMP1 (receptor activity modifying protein 1)
- XIST (X inactive specific transcript)
- TGFBR2 (transforming growth factor beta receptor 2)
- EREG (epiregulin)
- 1060P11.3
- TM4SF4 (transmembrane 4 L six family member 4)
- IFI44 (interferon induced protein 44)
- DEPP1 (DEPP autophagy regulator 1)
- HERC6 (HECT and RLD domain containing E3 ubiquitin protein ligase family member 6)
- MX1 (MX dynamin like GTPase 1)
- APOA1 (apolipoprotein A1)
- IFI44L (interferon induced protein 44 like)
- IGLL1 (immunoglobulin lambda like polypeptide 1)
- GABRP (gamma-aminobutyric acid type A receptor subunit pi)
- WFS1 (wolframin ER transmembrane glycoprotein)
- LDOC1 (LDOC1 regulator of NFKB signaling)
- KRT19 (keratin 19)
- TGM2 (transglutaminase 2)

Decreased expression (27):
- ACSL1 (acyl-CoA synthetase long chain family member 1)
- AQP3 (aquaporin 3 (Gill blood group))
- BASP1 (brain abundant membrane attached signal protein 1)
- CAV1 (caveolin 1)
- CCL4 (C-C motif chemokine ligand 4)
- CCNE2 (cyclin E2)
- CD55 (CD55 molecule (Cromer blood group))
- CHMP4A (charged multivesicular body protein 4A)
- COTL1 (coactosin like F-actin binding protein 1)
- CSRP2 (cysteine and glycine rich protein 2)
- CXCL9 (C-X-C motif chemokine ligand 9)
- EMP3 (epithelial membrane protein 3 (MAM blood group))
- FHL1 (four and a half LIM domains 1)
- GOLM1 (golgi membrane protein 1)
- HAT1 (histone acetyltransferase 1)
- HSD11B2 (hydroxysteroid 11-beta dehydrogenase 2)
- JUNB (JunB proto-oncogene, AP-1 transcription factor subunit)
- NAB1 (NGFI-A binding protein 1)
- NACC2 (NACC family member 2)
- NANS (N-acetylneuraminate synthase)
- NEFH (neurofilament heavy chain)
- NGRN (neugrin, neurite outgrowth associated)
- PPIG (peptidylprolyl isomerase G)
- R3HDM4 (R3H domain containing 4)
- SLC39A6 (solute carrier family 39 member 6)
- TBC1D9 (TBC1 domain family member 9)
- TLE2 (TLE family member 2, transcriptional corepressor)
